Gene set: idiopathic pulmonary fibrosis DOID-0050156 human GSE24206 sample 867
Species: Homo sapiens
Database: Enrichr library Disease Perturbations from GEO
Study: GSE24206
Set type: genes differentially expressed in disease samples or models against controls
Resource: http://www.ncbi.nlm.nih.gov/geo/

Up-regulated or higher (293):
LOC100130232, PTGFRN, TMEM176A, OVOS2P, CD24, HLA-DRB4, TSPAN8, GJB2, ITIH5, ALDH1A3, DDIAS, ARMCX2, COL14A1, HMCN1, TMEM35A, COXFA4L3, EIF1AY, CTSK, PRTFDC1, EPHA3, TMEM213, LINC00996, CXCL14, CCL18, LINC01094,
LY75, GREM1, LOC100507455, HOXC6, FCGR1CP, OLR1, CEP55, TNNI2, MS4A14, LOC100506501, ENPP5, HS6ST2, RPS4Y1, NAPEPLD, KCNJ5-AS1, PLGLB1, IGKV1OR2-108, LINC02381, HBA1, IDO1, PPBP, COL10A1, FCGR1BP, VSNL1, GPX8,
PKIA, SCN4B, HTR2B, LAMP5, ANO5, SLC47A1, ASPN, CCL8, TMEM130, TPPP3, PENK, FBLN2, KLHL13, FRZB, DNM3OS, CXCL12, MIR155HG, LOC100505608, ADA2, IGDCC4, GZMA, UPK3B, CXCL10, ADTRP, FSCN1,
PRG4, PCDHB10, TOP6BL, ZNF521, FREM3, IGHG2, CHIT1, CTSD, NBL1, LOC285628, FMO3, TXLNGY, TYRP1, CCDC80, PCDHB14, CNTN3, CD2, MFAP2, EGFEM1P, PTPRZ1, CCND1, CX3CR1, FNDC1, SGIP1, IFI44,
CRTAM, ITGA2, SUCNR1, RYR1, CBLN4, KCNN4, COL6A6, MARCO, SFRP4, MSMB, CXCL13, POGLUT2, COL1A1, LTBP2, RGS5, ROBO2, MMP1, HTRA1, DEPDC7, ITGBL1, LOC100507486, ZNF658, GJA5, MMP7, TRPC6,
FAP, LOC730101, IGFBP4, NNT-AS1, FLJ35700, LINC00537, SULF1, NTM, SCG5, DCSTAMP, NDNF, MMP10, ISLR, UBD, MSLN, ECM2, PRSS12, ZNF404, EGFL6, GPNMB, TLR7, VSIG1, HPGDS, ZNF260, DNASE2B,
SFRP2, GZMH, ZNF268, IFIT1, NTS, TRMT13, TSPAN11, CRIP1, LGALS2, THY1, COL8A2, C12orf75, ECRG4, MDK, FMO1, LOC153682, TAF13, IGKV4-1, PRMT6, NBPF1, SERPIND1, CCL5, S100A2, LOC643733, CYS1,
ITGAL, MEOX1, SHISA3, FGG, SLC28A3, PAX8-AS1, PRSS2, ZNF711, EVL, FAM162B, ZNF436, CDCA7, HLA-DQB2, SCARA3, CD52, RTP4, PLPPR4, TIMD4, CPA3, RASGRP1, ITGA4, USP9Y, FFAR4, IGKC, LOC100131564,
POSTN, ARNT2, ROBO1, NREP, NCEH1, ZNF302, MS4A2, PCOLCE2, CDH3, BCHE, COL3A1, KRT15, RTN1, OGN, KDM5D, THEMIS, PSD3, FCER1A, MGP, TREM2, KBTBD6, ENC1, TNFSF10, EOMES, GPR87,
TNFSF15, LTA4H, BRINP3, ZNF177, GGTA1P, ACE, ZBED8, C1QTNF2, TRBC1, VCAM1, NAP1L3, CTHRC1, C1orf54, LRRN1, CCDC102B, GAPDHP62, FABP4, IGFBP2, CXCL5, IL33, COMP, XAF1, SLAMF7, APOC1, IFI44L,
GZMK, PNPLA6, ARRDC4, COL1A2, GXYLT2, ZMAT3, CXCL11, IL32, CPE, TRIL, LOC284837, THBS2, SOSTDC1, KRT17, SLITRK6, GCHFR, ENTREP1, COL15A1, RAB7B, MCEMP1, ITLN1, FBP1, RGS13, SLC35E2A, SPP1,
MXRA5, TMEM178A, DPT, PRSS1, KRT5, PTGDS, MUC16, IL13RA2, LRRC17, FRG1BP, NR2F2-AS1, NR1H3, GABRP, ANO1, APLNR, TMEM255A, CXCL9, VANGL2

Down-regulated or lower (307):
TMEM71, PDE4D, SPTSSA, TIPARP, HOPX, BCL6, SLC2A3, RGL4, SMAP2, CD274, GPX3, PTX3, NNMT, BABAM2-AS1, XIST, DUOXA1, STC2, GCA, IER2, FIBIN, IFRD1, TLR4, S100A12, HSD17B6, AOX1,
CBS, CXCR4, PRR16, H2BC4, ARC, VEGFD, ZNF331, MXD1, RIPOR2, OLFM4, CLGN, MCL1, RNASE2, VSIR, CMTM2, DNAJB1, GPR84, TENT5B, C11orf96, EGR1, PEG10, FMO5, CYP4F3, EGR3, SLPI,
SPOCK1, SULT1B1, ITGA10, DEFA3, RND1, MAP3K8, IL18RAP, MMP9, SLC7A11, DCXR, MGST1, PER1, THBS1, KLF4, SAA2, FOSB, ARG1, MFAP5, RGPD2, SERPINA3, NFE2, NR4A2, CCL2, NLRP3, SLC2A14,
WASF3, MT1M, EDNRB, DUSP5, LYVE1, HMGCS1, SDR16C5, INSIG1, H2BC8, SERPINE1, SIK1, ANGPTL1, EMP1, BTNL9, NR4A3, BTNL8, TACC2, NECAB1, PROK2, CXCR1, PDK4, PLA2G1B, CLDN18, BNIP3, CA4,
ADM, GALNT15, CCDC141, IL18R1, GNMT, ST6GALNAC3, MT1X, ACAT2, HAL, STARD13-AS, CDA, SAMSN1, ISG20, CD163, CCNL1, SELL, MT2A, RGS2, ATP13A4-AS1, CLEC4D, CRYAB, ADIPOR2, ALOX15B, KLF9, CYP4Z1,
IP6K3, ADGRG3, CLDN5, NEDD9, CTH, CSF3R, BMX, CRISP3, NFKBIA, MT1HL1, PSAT1, FPR2, ACSL1, CCL20, APOLD1, S100A9, MMP8, LOC100506699, NFIL3, TDRD9, CSRNP1, GPR183, MYC, IL6, MIR22HG,
GUSBP15, PI3, ITPRIP, AREG, FAM107A, H19, TLR2, SLC16A6, FGL1, APOBEC3A, GLT1D1, PGC, MAFF, ADORA3, GPIHBP1, FOSL2, CXCL2, PTGS2, CYTIP, CEBPD, ORM2, LOC100289049, TGFBR3, PKHD1L1, PPP1R15A,
SLC19A2, STC1, LOC153577, ATF3, ETS2, MT1G, SOD2, NAMPT, CXCL3, CSF3, S100P, PIR, LOC100288985, HP, CXCL8, PDE4B, ID1, IL1R2, CLEC4E, CCN1, NUDT16, RPS16P5, ORM1, CAVIN2, CEMIP2,
TNFRSF10C, S100A8, ACADL, DDIT4, BHLHE40, KLF6, TIMP3, SOCS3, FCAR, JUNB, RPS6KA2, MAOA, PEBP4, PHGDH, SIGLEC12, LOC100510692, LEAP2, ZBTB16, CA3, ZFP36, MT1F, MORF4L2, PFKFB3, IL33R, SLC38A2,
FFAR2, VNN2, ADAMTS1, FLRT3, MGAM, TSC22D3, SELE, VNN1, PLA2G2A, RPGR, ERRFI1, CCN5, HPR, IRS2, NR4A1, DUSP1, CRISPLD2, PELI1, TMTC1, LOC100127886, GADD45B, CCK, PHACTR3, LRRC32, HIF3A,
HSPA1B, AZGP1, SYBU, GFPT2, SYTL5, LOC100505584, DEFA4, SOCS2, TNFAIP3, NFKBIZ, F3, SLC25A25, SIGLEC5, BTG2, MS4A15, CD69, ALKAL2, OLAH, CH25H, MT1E, DGAT2, ZNF385B, SLC6A14, ECHDC3, TIMP4,
CD177, TSIX, FOS, TOB1, SCN7A, ZNF165, CXCR2, IFNGR1, PIGA, RGS1, PIP, AASS, MAMLD1, SLCO4A1, FKBP5, SRGN, SIGLEC10, MT1H, ZC3H12A, RASD1, LSS, SRPX, DUSP2, IRAK3, ITPKC,
SPRY4, CHI3L2, FPR1, LOC100505729, SMIM3, CCN2, IER3
